Organism: Homo sapiens
Source: Enrichr library RNAseq Automatic GEO Signatures Human
Set type: genes differentially expressed between conditions of a GEO RNA-seq study

Up-regulated or higher (249):
A4GALT, ACOT7, ACTB, ACTG1, ADAM19, ADGRF1, AFAP1, AGO2, AKAP12, ALDH1A3, ANGPTL4, ANXA3, APAF1, AQP5, ARHGAP12, ARHGAP18, ARHGEF2, ASAP2, ATF2, ATG16L1, ATOSB, ATP6V0A4, B3GNT3, BCAP29, BCAR3,
BMP4, BRIP1, C6orf15, CALB2, CALD1, CALM2, CAMK2N1, CAPN2, CAST, CBLC, CCN2, CCNA1, CD14, CD180, CD276, CDCP1, CDK7, CDS2, CEACAM1, CELF2, CHEK1, CLDN7, CMTM7, COL6A2, CREB3L2,
CRHR1, CSGALNACT2, CXCR1, DAB2, DCAF7, DDAH1, DEPP1, DIRAS3, DNAJB9, DOK7, DPYSL2, DUSP10, DUSP4, ECT2, EEF1A2, ELOVL1, EMP1, EPHX4, ERBB2, ETV1, ETV4, EVA1A, EZR, FAM3C, FERMT2,
FUT3, GABRA2, GARS1, GBP1, GFPT1, GJB4, GPRC5A, HERPUD1, HMGA2, HMGB3, HS3ST2, IER3, IFFO2, IGF2BP3, ILK, INPP4B, ITGA2, KCNK5, KCNK6, KCNN4, KDELR3, KHDRBS3, KLK6, KPNA4, KPRP,
KRT18, KRT19, KRT7, KRT75, KRT8, KRT80, KRT81, LBH, LOXL4, LPP, LRCH3, LRRC8C, LRRFIP1, MAFF, MAMLD1, MAP1B, MAP6, MEF2D, MELTF, MEX3C, MGLL, MGP, MICAL2, MILR1, MISP,
MLPH, MT2A, MTAP, MYADM, MYEOV, MYH16, MYL12A, MYL9, MYO10, MYO1E, NACAD, NAV3, NEDD9, NET1, NIBAN2, NME7, NPAS2, OSBP2, PADI1, PALLD, PDGFA, PDGFB, PDK1, PDLIM5, PFKP,
PGF, PGM1, PGM2L1, PICALM, PIK3CD, PKP2, PLAT, PLAU, PLAUR, PLEKHG3, PLIN3, PLK1, PMEPA1, PMP22, PNMA2, PODXL2, POU2F1, PPA1, PPP1R3B, PPP2R2A, PPP3CA, PPP3CC, PRRC1, PTK6, PTPN12,
PTPRE, PYGB, RAB6B, RAET1L, RAPH1, RASA1, RASA2, RASA3, RASSF1, RASSF3, RBMS1, RBMS2, RPSAP52, RTKN2, SACK1A, SBSPON, SEC24D, SERPINB1, SERTAD4, SGMS2, SH3KBP1, SH3TC1, SHC4, SLC13A5, SLC16A3,
SLC1A1, SLC20A2, SMOC1, SMTN, SMURF2, SNTB1, SNX9, SOX10, SPON1, SPRY2, SPTLC2, SREK1IP1, SRI, SRMS, ST3GAL4, ST3GAL5, STAMBP, STC1, STX2, SYTL5, TAGLN, TBX3, TFAP2C, TFB1M, TGFA,
TGFB1I1, TIMP3, TMEM184B, TNFRSF11B, TNS4, TRIOBP, TRPV4, TSPAN18, TUBA1A, TUFT1, TWF2, UBASH3B, VASP, VCL, VWA1, WDR1, WNT7A, WNT9A, WWTR1, ZBED2, ZBTB38, ZFP36L2, ZPLD1, ZXDB

Down-regulated or lower (250):
ABHD4, ACKR3, ADAR, ADCY9, AKR1B1, AMACR, ANGPTL7, ANKFY1, ANKRD13A, ANKRD33B, APBB2, APCDD1, APOL6, ARHGEF12, ARL4D, ARRDC4, ARV1, ASAP3, ATP1B1, B2M, B4GAT1, BAG3, BICD2, BIRC3, BRINP1,
BRMS1, BST2, C10orf67, C1orf226, C1R, C1S, C21orf91, CA2, CASK, CASP1, CASP1P2, CASTOR3P, CBR1, CCDC117, CCDC88C, CCL2, CCL20, CD248, CDIP1, CFB, CGNL1, CHI3L2, CLCN4, CMKLR2, COBLL1,
CROT, CRYAB, CXCL5, CXCL8, CYB561A3, CYLD, DAPK1, DHFR2, DLC1, DNAI3, DNAJA1, DNAJA4, DNAJB1, DNAJB4, DNAJC6, DTX3L, DTX4, EFCAB7, ENGASE, EPGN, EPHA3, EPHA4, EPSTI1, ESR1, ETV7,
FAM171B, FBXO22, FBXW10B, FBXW2, FBXW7, FDXR, FGFR2, FILIP1L, FNIP2, FOSL2, FRMD4A, FSTL4, GABRE, GAS1, GASK1B, GBP6, GDF6, GM2A, GNAO1, GPR176, GRAMD2A, GRK3, H2BC8, HMGN3, HMOX1,
HS6ST1, HSP90AA1, HSPA1A, HSPA1B, HSPA6, HSPA7, HSPB8, HSPH1, ICOSLG, IFI30, IFI44L, IFIH1, IFIT5, IFITM3, IGFBP4, IGFL3, IL17C, IL7R, INPP5D, INTS14, IPPK, KANK4, KCNJ5, KIAA1671, KITLG,
KMO, LACTB2, LDB1, LGR5, LIMCH1, LIMD1, LRRC56, LYSMD4, MBD4, MR1, MTF1, MTSS2, MYCL, MYO18B, NAP1L2, NCDN, NDUFA13, NEFM, NFATC3, NINJ1, NOTCH1, NSD1, NUDT9, NYNRIN, OAS3,
OLFM4, OXTR, PAPLN, PAQR7, PARP12, PARP14, PARP9, PCDH19, PCDH9, PDE4DIP, PDZD2, PGBD4, PI4KB, PIK3C2B, PIK3R1, PLD6, PLEKHA6, PLEKHG4B, PLPP1, PNMA8A, PPP1R3C, PRDM4, PRPSAP2, PRRG4, PXMP4,
RAB24, RAB7B, RALGAPA2, RASD2, RASSF10, RBM43, RETREG1, RGS2, RP11-152F13.13, RP11-385D13.1, RYR1, SAA1, SAA2, SAR1B, SASH1, SCD5, SDR42E1, SEPTIN8, SERPINB13, SERPINB7, SESN1, SESN2, SHE, SLC19A2, SLC2A12,
SLC35D1, SLC41A1, SLC47A2, SMIM10L2A, SMIM7, SMO, SNX13, SOD2, SPRY3, SSBP2, ST6GAL1, STARD5, STAT1, STIM2, STOX2, STRIP2, SYNPO2, SYTL2, TCF4, TIGAR, TLR3, TM7SF2, TM7SF3, TMEM229B, TNFAIP2,
TNFSF14, TNS3, TOR3A, TP53AIP1, TRAFD1, TRERF1, TRIM22, TRIM56, TRIM6, TSPYL2, UGT2B17, ULBP1, UNC5B, USP2, WHRN, WNT10A, XPC, ZC3HAV1, ZFAND2A, ZNF18, ZNF436, ZNF711, ZNF737, ZNFX1, ZSCAN31

Set: Her2 Samples Green Fluorescent GSE62820 1
Study: GSE62820
